Organism: Homo sapiens
Source: CM4AI KOLF21J CRISPRi Gene Perturbation Atlas, Harmonizome

Up-regulated genes (259):
OR2AG2, GDPD3, FSCN3, IGFBP3, SOST, DNAL4, GC, IAPP, MUC20, PTGS2, AGXT2, MGARP, PODNL1, PDE1A, SFTPD, CPXM1, CPED1, OR10A3, LRRC43, COL8A1, NOD2, DSTN, KLK5, CFAP46, SNRPG,
CREG2, CRYBA1, ZACN, ALMS1, EIF2AK1, FCSK, KIFC2, TRPA1, CD36, HCRT, DGCR6, GPR27, CCDC88B, BCAS1, PHYHIP, ALPK2, IGFL3, SBK2, NAGS, INHBC, CD48, LOC124900192, TM4SF19, PNLIPRP2, GALR3,
DMTN, PPM1M, APOA1, TMIGD3, IGF1, TCEAL5, MAP1LC3C, PPP2R3B, P2RX7, C9orf43, PSORS1C2, ARL9, XPNPEP3, OXSM, PMCH, CNTD1, LCMT2, RTN4IP1, VAX2, FHL5, KCNA7, TNNI1, AMOTL2, ADAMTS10, MC5R,
SERPINA5, NGEF, CD33, TRIM69, NCF2, GOLGA6L7, CCNI2, TMEM192, SLC16A11, KATNBL1, TP73, MBOAT4, PARVG, ODAD1, CPLANE2, GIPC3, PPP1R15A, SPDYE6, LENG9, USP32, CFAP54, PLD1, BHLHA9, XKRX, DRICH1,
SCN3B, PERP, RNASE4, GTSF1, ABHD17B, SCART1, HEATR9, ICAM1, ITSN1, ELAVL3, NKPD1, GRIA2, RAB17, SERPINF2, STAC3, GMPPA, DUSP8, PDZD9, CYP2C19, DLG5, MAP1LC3B2, IL5, ZFP92, THSD8, DCLK3,
ZNF669, MEIG1, UBXN10, TDRD9, SPX, SLC35G5, OR56A4, CPD, COL15A1, CNBD2, TNFSF13B, ITLN2, RASSF9, SLC51B, STMND1, CD96, HSPA12B, PRSS27, RAPGEF3, CLDN34, PSD2, SAPCD1, SLC5A7, CIBAR2, MTAP,
SYNPO2L, GRAMD2A, POM121L2, LMAN1, UQCR10, NLRC3, SEC14L6, F2, BEND3, PCDHGA2, PCDHGA8, MSX1, BEST1, SERPINB4, DYDC1, P2RY2, EIF3J, GVQW3, FLII, ARHGEF37, MASP1, LANCL3, QRFP, GTF2E1, VAV1,
RSPH9, DOK3, SAG, DIPK1C, LOC124902694, GPR150, LOC728743, PNMA8A, LILRB3, PRSS33, MCM10, LRATD2, TMEM171, ZNF575, NTMT2, COL12A1, XAB2, ITGA10, PIK3C2G, MRPL53, CEACAM16, CHRNA5, ACP7, MST1, LRRC72,
BTBD18, UQCR11, ZFP3, CSDC2, STARD6, SPAG16, TBX3, TBR1, ZNF597, NPIPB9, CAD, MUC6, DLG2, SLC22A2, ZDHHC7, CXCL13, A1CF, SLFN5, RFPL2, TENT5C, CLDN9, BTG4, C1orf74, CBR3, IRX1,
GPR78, EXOSC10, CFAP100, OR2J3, SSBP1, ARFGEF2, COX7B2, CASS4, PRSS54, TSNAXIP1, FOXJ1, LY6G6C, LIX1L, PPP1R16B, EBF3, ZBTB38, VXN, NOTCH4, ADGRA3, CCNE1, CYP2F1, PSME4, MAJIN, ITGAM, MAFB,
GMNC, BOP1, SIAE, TMIGD1, VWA7, SLC26A7, CRYBA4, MYOC, LRRC19

Silenced gene: NCBP2
